# CPC015 NPC 24H-podofilox-10.0

Organism: Homo sapiens
Source: Enrichr library LINCS L1000 Chem Pert
Set type: genes differentially expressed after treatment with a drug or compound
Resource: https://clue.io/

Up-regulated or higher (121):
- H3C11 (H3 clustered histone 11)
- SMC1A (structural maintenance of chromosomes 1A)
- IQGAP1 (IQ motif containing GTPase activating protein 1)
- SH3BP5 (SH3 domain binding protein 5)
- NCR3 (natural cytotoxicity triggering receptor 3)
- KRT4 (keratin 4)
- SSTR3 (somatostatin receptor 3)
- SYNGR3 (synaptogyrin 3)
- NRG1 (neuregulin 1)
- CBLL1 (Cbl proto-oncogene like 1)
- CLN8 (CLN8 transmembrane ER and ERGIC protein)
- NPAS2 (neuronal PAS domain protein 2)
- NUBP2 (NUBP iron-sulfur cluster assembly factor 2, cytosolic)
- ESR1 (estrogen receptor 1)
- CTSE (cathepsin E)
- IGKC (immunoglobulin kappa constant)
- RRP8 (ribosomal RNA processing 8)
- TDRD3 (tudor domain containing 3)
- C1orf35 (chromosome 1 open reading frame 35)
- BBIP1 (BBSome interacting protein 1)
- PTMA (prothymosin alpha)
- RFPL2 (ret finger protein like 2)
- RFX1 (regulatory factor X1)
- SLC29A1 (solute carrier family 29 member 1 (Augustine blood group))
- TBC1D1 (TBC1 domain family member 1)
- PLXDC1 (plexin domain containing 1)
- CNOT7 (CCR4-NOT transcription complex subunit 7)
- MAP2K2 (mitogen-activated protein kinase kinase 2)
- PTPN21 (protein tyrosine phosphatase non-receptor type 21)
- PLXNB1 (plexin B1)
- TNFRSF11B (TNF receptor superfamily member 11b)
- SQLE (squalene epoxidase)
- DMAC2 (distal membrane arm assembly component 2)
- CLDN15 (claudin 15)
- PMAIP1 (phorbol-12-myristate-13-acetate-induced protein 1)
- HSPA1L (heat shock protein family A (Hsp70) member 1 like)
- KCNF1 (potassium voltage-gated channel modifier subfamily F member 1)
- HRC (histidine rich calcium binding protein)
- SLC14A2 (solute carrier family 14 member 2)
- PPP1R14B (protein phosphatase 1 regulatory inhibitor subunit 14B)
- SLC3A2 (solute carrier family 3 member 2)
- NQO2 (N-ribosyldihydronicotinamide:quinone dehydrogenase 2)
- KCNJ5 (potassium inwardly rectifying channel subfamily J member 5)
- UBQLN2 (ubiquilin 2)
- CFH (complement factor H)
- ATRAID (all-trans retinoic acid induced differentiation factor)
- ETF1 (eukaryotic translation termination factor 1)
- CYP3A43 (cytochrome P450 family 3 subfamily A member 43)
- PIGF (phosphatidylinositol glycan anchor biosynthesis class F)
- SRC (SRC proto-oncogene, non-receptor tyrosine kinase)
- MT1G (metallothionein 1G)
- BMP10 (bone morphogenetic protein 10)
- ERC2 (ELKS/RAB6-interacting/CAST family member 2)
- APBA1 (amyloid beta precursor protein binding family A member 1)
- IDUA (alpha-L-iduronidase)
- KBTBD11 (kelch repeat and BTB domain containing 11)
- SOD2 (superoxide dismutase 2)
- ANXA11 (annexin A11)
- STK10 (serine/threonine kinase 10)
- RBM15B (RNA binding motif protein 15B)
- ACAA2 (acetyl-CoA acyltransferase 2)
- CYP1A2 (cytochrome P450 family 1 subfamily A member 2)
- CYP51A1 (cytochrome P450 family 51 subfamily A member 1)
- PLSCR2 (phospholipid scramblase 2)
- NBR1 (NBR1 autophagy cargo receptor)
- NUDT9 (nudix hydrolase 9)
- MEIS3P1 (Meis homeobox 3 pseudogene 1)
- DPYSL4 (dihydropyrimidinase like 4)
- SPINK2 (serine peptidase inhibitor Kazal type 2)
- ERLIN1 (ER lipid raft associated 1)
- IL6ST (interleukin 6 cytokine family signal transducer)
- C2 (complement C2)
- AOX1 (aldehyde oxidase 1)
- CORO1A (coronin 1A)
- FAM50A (family with sequence similarity 50 member A)
- FGF5 (fibroblast growth factor 5)
- EIF5B (eukaryotic translation initiation factor 5B)
- ZNF395 (zinc finger protein 395)
- RENBP (renin binding protein)
- SRCAP (Snf2 related CREBBP activator protein)
- COPZ1 (coat protein complex I subunit zeta 1)
- ANKRA2 (ankyrin repeat family A member 2)
- DKK3 (dickkopf Wnt signaling pathway inhibitor 3)
- H2BC8 (H2B clustered histone 8)
- ADAMTS8 (ADAM metallopeptidase with thrombospondin type 1 motif 8)
- JPT2 (Jupiter microtubule associated homolog 2)
- ASRGL1 (asparaginase and isoaspartyl peptidase 1)
- SRGN (serglycin)
- SMNDC1 (survival motor neuron domain containing 1)
- COL19A1 (collagen type XIX alpha 1 chain)
- PPARG (peroxisome proliferator activated receptor gamma)
- SPPL2B (signal peptide peptidase like 2B)
- COX7C (cytochrome c oxidase subunit 7C)
- NFX1 (nuclear transcription factor, X-box binding 1)
- GAA (alpha glucosidase)
- ACTL7A (actin like 7A)
- AAGAB (alpha and gamma adaptin binding protein)
- NEU2 (neuraminidase 2)
- ADAM12 (ADAM metallopeptidase domain 12)
- FBLN2 (fibulin 2)
- DPM2 (dolichyl-phosphate mannosyltransferase subunit 2, regulatory)
- MTMR7 (myotubularin related protein 7)
- SLC5A6 (solute carrier family 5 member 6)
- ALG12 (ALG12 alpha-1,6-mannosyltransferase)
- CDHR1 (cadherin related family member 1)
- NPR1 (natriuretic peptide receptor 1)
- PKP3 (plakophilin 3)
- ARIH1 (ariadne RBR E3 ubiquitin protein ligase 1)
- INTS1 (integrator complex subunit 1)
- PLXNA1 (plexin A1)
- GM2A (ganglioside GM2 activator)
- ATXN2L (ataxin 2 like)
- GYS1 (glycogen synthase 1)
- GUF1 (GTP binding elongation factor GUF1)
- ITPKA (inositol-trisphosphate 3-kinase A)
- CTBP2 (C-terminal binding protein 2)
- MVB12B (multivesicular body subunit 12B)
- SLC30A10 (solute carrier family 30 member 10)
- ITPR1 (inositol 1,4,5-trisphosphate receptor type 1)
- DRAM1 (DNA damage regulated autophagy modulator 1)
- ADCYAP1 (adenylate cyclase activating polypeptide 1)

Down-regulated or lower (116):
- PIP4K2B (phosphatidylinositol-5-phosphate 4-kinase type 2 beta)
- H2BC5 (H2B clustered histone 5)
- C8A (complement C8 alpha chain)
- ELAVL1 (ELAV like RNA binding protein 1)
- ACKR4 (atypical chemokine receptor 4)
- CD7 (CD7 molecule)
- RAB27A (RAB27A, member RAS oncogene family)
- KIR3DL1 (killer cell immunoglobulin like receptor, three Ig domains and long cytoplasmic tail 1)
- CD164 (CD164 molecule)
- EXOC7 (exocyst complex component 7)
- SPAG7 (sperm associated antigen 7)
- SACK1E (scaffolding CK1 anchoring protein E)
- IKBKE (inhibitor of nuclear factor kappa B kinase subunit epsilon)
- CHI3L1 (chitinase 3 like 1)
- ANXA3 (annexin A3)
- CA4 (carbonic anhydrase 4)
- PPP1R13B (protein phosphatase 1 regulatory subunit 13B)
- RPL39L (ribosomal protein L39 like)
- KHDC4 (KH domain containing 4, pre-mRNA splicing factor)
- CCDC81 (coiled-coil domain containing 81)
- CYTL1 (cytokine like 1)
- PHC1 (polyhomeotic homolog 1)
- CALU (calumenin)
- CENPN (centromere protein N)
- HDAC6 (histone deacetylase 6)
- ALDH9A1 (aldehyde dehydrogenase 9 family member A1)
- RETREG2 (reticulophagy regulator family member 2)
- ATP6V1D (ATPase H+ transporting V1 subunit D)
- DEGS1 (delta 4-desaturase, sphingolipid 1)
- TIMM17B (translocase of inner mitochondrial membrane 17B)
- ERBB2 (erb-b2 receptor tyrosine kinase 2)
- CCNC (cyclin C)
- TGFBR2 (transforming growth factor beta receptor 2)
- ADAM20 (ADAM metallopeptidase domain 20)
- PSMA7 (proteasome 20S subunit alpha 7)
- CLEC7A (C-type lectin domain containing 7A)
- NTRK2 (neurotrophic receptor tyrosine kinase 2)
- GNAS (GNAS complex locus)
- KIFBP (kinesin family binding protein)
- FDPS (farnesyl diphosphate synthase)
- LSR (lipolysis stimulated lipoprotein receptor)
- NPBWR2 (neuropeptides B and W receptor 2)
- FXR1 (FMR1 autosomal homolog 1)
- FBXL12 (F-box and leucine rich repeat protein 12)
- GINS2 (GINS complex subunit 2)
- ARHGAP33 (Rho GTPase activating protein 33)
- CDC42BPA (CDC42 binding protein kinase alpha)
- CA12 (carbonic anhydrase 12)
- GGCX (gamma-glutamyl carboxylase)
- VPS72 (vacuolar protein sorting 72 homolog)
- ALAD (aminolevulinate dehydratase)
- IFI44L (interferon induced protein 44 like)
- BCL6 (BCL6 transcription repressor)
- STAT5B (signal transducer and activator of transcription 5B)
- EPS8 (EGFR pathway substrate 8, signaling adaptor)
- CLEC1B (C-type lectin domain family 1 member B)
- AJAP1 (adherens junctions associated protein 1)
- DPT (dermatopontin)
- GFPT1 (glutamine--fructose-6-phosphate transaminase 1)
- DNAH6 (dynein axonemal heavy chain 6)
- FOLH1 (folate hydrolase 1)
- OXCT1 (3-oxoacid CoA-transferase 1)
- BDH1 (3-hydroxybutyrate dehydrogenase 1)
- CACNA1I (calcium voltage-gated channel subunit alpha1 I)
- APPBP2 (amyloid beta precursor protein binding protein 2)
- PMP22 (peripheral myelin protein 22)
- EED (embryonic ectoderm development)
- CNOT4 (CCR4-NOT transcription complex subunit 4)
- CASP3 (caspase 3)
- CCND3 (cyclin D3)
- PGRMC1 (progesterone receptor membrane component 1)
- AP1S2 (adaptor related protein complex 1 subunit sigma 2)
- EID1 (EP300 interacting inhibitor of differentiation 1)
- CASP7 (caspase 7)
- PMPCA (peptidase, mitochondrial processing subunit alpha)
- CIAO3 (cytosolic iron-sulfur assembly component 3)
- CACNG2 (calcium voltage-gated channel auxiliary subunit gamma 2)
- COL1A1 (collagen type I alpha 1 chain)
- DNAH3 (dynein axonemal heavy chain 3)
- BNIP3L (BCL2 interacting protein 3 like)
- NR2F6 (nuclear receptor subfamily 2 group F member 6)
- ANKRD13C-DT (ANKRD13C divergent transcript)
- CLDN11 (claudin 11)
- CDHR5 (cadherin related family member 5)
- HBB (hemoglobin subunit beta)
- RAI14 (retinoic acid induced 14)
- ASGR2 (asialoglycoprotein receptor 2)
- DCAKD (dephospho-CoA kinase domain containing)
- STAMBP (STAM binding protein)
- GORASP2 (golgi reassembly stacking protein 2)
- CRK (CRK proto-oncogene, adaptor protein)
- RARB (retinoic acid receptor beta)
- CDKN2D (cyclin dependent kinase inhibitor 2D)
- CDC25A (cell division cycle 25A)
- NALF2 (NALCN channel auxiliary factor 2)
- PNLIPRP2 (pancreatic lipase related protein 2 (gene/pseudogene))
- CRYBB1 (crystallin beta B1)
- TMEM267 (transmembrane protein 267)
- CYP2D6 (cytochrome P450 family 2 subfamily D member 6 (gene/pseudogene))
- CRISP3 (cysteine rich secretory protein 3)
- FAS (Fas cell surface death receptor)
- ZNF862 (zinc finger protein 862)
- ARAP3 (ArfGAP with RhoGAP domain, ankyrin repeat and PH domain 3)
- GUCY1A2 (guanylate cyclase 1 soluble subunit alpha 2)
- AKT1 (AKT serine/threonine kinase 1)
- HIF3A (hypoxia inducible factor 3 subunit alpha)
- ADI1 (acireductone dioxygenase 1)
- CYP4F3 (cytochrome P450 family 4 subfamily F member 3)
- ADGRB1 (adhesion G protein-coupled receptor B1)
- APOC4 (apolipoprotein C4)
- CCN2 (cellular communication network factor 2)
- BAHD1 (bromo adjacent homology domain containing 1)
- CAPRIN2 (caprin family member 2)
- ATXN1 (ataxin 1)
- COL6A1 (collagen type VI alpha 1 chain)
- ALDOA (aldolase, fructose-bisphosphate A)
